Organism: Homo sapiens
Source: Harmonizome dataset LINCS L1000 CMAP Signatures of Differentially Expressed Genes for Small Molecules
Set type: small molecule perturbation
Association: gene-small molecule associations by differential expression of gene following small molecule perturbation
Measurement: gene expression by L1000 assay

Increased expression (84):
1060P11.3 ABCA5 ABCG1 ACTA2 AMIGO2 ANKRD36B ATM BCAS3 BTG2 CADM1 CCNG2 CD55 CDC42BPA CEMIP CYTH1 DCN DEPTOR DSG2 ELAPOR1 ELF3 ESR1 EXPH5 F13A1 FBLN1 FOXO3
FXYD3 FZD7 GNPTAB GUSBP3 H2AC6 H2BC5 HBP1 IFI27 IFITM1 IRF7 IRS1 KAT6B KIZ KRT19 KRT23 LGALS3BP LOC100272216 LRRC17 LXN MAN2A1 MEIS1 MLPH MSLN MTSS1 MUC16
MVP MXRA5 N4BP2L2 NBR1 NEFH NPIPB3 P2RX4 PCMTD2 PDGFC PLCB1 PLCB4 POLR1D PSPH RAB11FIP1 RGS10 RTN2 SCGB1D2 SCGB2A1 SECISBP2L SH3YL1 SLC14A1 SLC38A2 SLC39A6 SPDEF SVIL
TFAP2A TJP2 TMPRSS3 TUT7 TXNIP URI1 USP34 XIST ZKSCAN1

Decreased expression (81):
AKR1B10 BIRC5 CA2 CALR CCNA2 CCND1 CCND3 CDC25A CDC45 CDH2 CDK1 CENPN CENPU CKS1B COL1A2 CXCL8 CYCS CYP1B1 DCK DHCR24 DHCR7 EBP EDNRB EZH2 FASN
FGFR3 FOXG1 GAL GNAS GNG11 GOLT1B H4C3 HACD2 HSPA14 ICMT IFRD2 IL1RN KRT5 KRT6A KRT6B LIMCH1 LMO3 LRRC59 MAL MALT1 MCM4 MELK MGP MMP12 MMP3
MYBL2 NFIB PCDH17 PI3 PLAC8 PLK1 POSTN PPIC PTGDS RFC4 RGS4 RGS5 RRM2 S100A7 SGK1 SLC25A13 SLC35B1 SNRNP25 SPC25 SPINK5 SPRR1A SPRR1B TMEM47 TNC TRIP13
TUBB2A TYMS UBE2S UCHL3 ZMIZ1 ZWINT

Gene set: BRD-K72636697_QL-X-138_SKBR3_24_h_1.11_um
